# ANGPTL3

Organism: Homo sapiens
Source: Enrichr library LINCS L1000 CRISPR KO Consensus Sigs
Set type: genes differentially expressed after knockdown, knockout, mutation or overexpression of the named gene
Resource: https://maayanlab.cloud/sigcom-lincs/#/Download

Up-regulated or higher (243):
A2M, ACOT7, ADA2, ADD2, ADH1C, ADO, AGPAT1, AK4, ALAS2, ALDH1A3, ALDH5A1, ALDH6A1, AQP1, AQP3, AQP9, ARNT2, ASAP1, ATP1A1, ATRN, B4GAT1, BCHE, BEX1, BTN3A2, BTN3A3, C5AR1,
C7, CA2, CADPS2, CANX, CARMIL1, CASP1, CAV1, CBR4, CCL22, CCL4, CCL5, CCR7, CD53, CD74, CD86, CD93, CDC7, CELSR2, CES2, CFI, CHN1, CLCA2, CLCN3, COL4A5, COL7A1,
COX15, CPOX, CPS1, CSGALNACT1, CSRP2, CTSS, CX3CR1, DAXX, DCTN4, DCXR, DEFB1, DHRS3, DIRAS3, DNAJA3, DNASE1L3, DPYD, DRC9, DTL, EDNRB, EIF1AY, EIF2AK1, EIF3D, EIF4B, EIF5A, ENTPD1,
EPB42, EPHB2, FABP1, FBXO11, FCGR2A, FCGR3B, FCN1, FECH, FGFR2, FGR, FKBP4, FUS, GANAB, GATM, GBP1, GIMAP4, GIMAP5, GLDC, GLUD1, GPD1L, GPM6B, GPR171, GPR65, GRB7, GZMA,
GZMB, GZMK, HBB, HERC5, HEY1, HLA-DPA1, HLA-DPB1, HLA-DRA, HLA-DRB1, HLTF, HPD, HSD11B1, HSPA13, HSPA4, HUWE1, IFI16, IFIH1, IL18RAP, IL2RB, IL7R, IMPDH2, IRS2, ITGB3, IVNS1ABP, JARID2,
JCHAIN, KAT2B, KAT7, KIFAP3, KLRB1, KLRK1, LAMP3, LANCL1, LDLRAP1, LRIG1, MAFB, MAGEA12, MAGEA3, MAGEA6, MARCKS, MCOLN1, MMD, MMP12, MNDA, MRPS18B, MT2A, MTHFD1, MXI1, NCAM1, NELL2,
NETO2, NID1, NLGN4X, NMI, NPL, NPY1R, NRN1, NTRK2, NTS, NUCKS1, OAS2, OLFM1, OLFM4, PBLD, PBX1, PCGF2, PDE4B, PGAP3, PIP5K1B, PIPOX, PJA2, PLAC8, PLAT, PPOX, PPP1R11,
PRAME, PRDX2, PRF1, PRKCA, PTCH1, PTPRZ1, RAB13, RARRES1, RCN1, RNASEH2A, RNF144A, RNF167, RNF187, ROBO1, RUNX3, S100A12, S100A7, S100A9, SARAF, SELENBP1, SELL, SERPINA1, SF3B3, SFRP1, SH3BGRL,
SLC16A1, SLC22A4, SLC22A5, SLC25A37, SLC4A1, SLC5A6, SLC6A8, SMARCA2, SORD, SORL1, SPARC, ST6GAL1, STOM, TAL1, TAPBP, TBXA2R, TDP1, TFAP2C, TFPI, TKTL1, TMEM106B, TMEM45A, TMT1A, TNC, TNFSF10,
TOMM20, TPD52, TRIB2, TRIM14, TRMT13, TSC22D1, TUBB2A, TUBB2B, UBE2J1, UBQLN2, UBR7, UNC13B, VSNL1, WNT5A, XK, XPO7, ZFP36L1, ZNF395

Down-regulated or lower (243):
RHOD, DSP, CREB1, SPINK1, PDLIM5, ICA1, NTM, NPIPB3, THBS2, UGDH, TNFRSF11B, MMP1, PLXND1, SMYD3, TUFT1, TM4SF1, EPCAM, SPOCK1, APOD, TIMP1, MYOT, TTN, RFTN1, PTK2B, DPP4,
PHLDA2, CA3, CILP, ACTN2, MICAL2, TNNT1, PPP1R14B, ANKRD36, CCNG2, TNNC2, AURKB, HOPX, ANGPT1, PTGIS, ANKRD10, ATP5MG, CLDN3, ATP2A1, KLF6, HOXC6, EML3, PPP1R15A, TNNI2, CXCL8, AKR1C2,
SH3BGR, CCN2, PDGFRL, CCN1, ARMCX1, PLK2, COL16A1, AK1, ME1, BAD, FN1, CKM, SFRP4, PHACTR2, ITGBL1, MYBPC1, ADAM9, RTN2, TMEM126B, CTSK, GNAS, UGCG, INHBA, SLN, PDLIM3,
HSPB1, MAP7, HSPA1A, CGA, CXCL2, CRYAB, IER5, NOTCH1, MYL1, COL6A3, LGR4, PYGM, PDGFRA, CHAC1, RGS16, TAGLN, DLC1, RRAGC, CTSD, GULP1, ECM1, KRT7, KRT19, AMIGO2, KLK5,
FOLR1, EDN1, DPYSL2, MBP, HPGDS, WSB1, REXO2, PCP4, PDE4DIP, ANXA3, EPS8L2, MB, ZNF83, GPX3, ALDH1A1, TFF2, THBS4, IPO13, APOBEC2, MPC2, AKR1C1, SH3TC1, AEBP1, IL18, GALNT3,
PAM, COMP, CUX1, CKMT2, PHYH, LSM5, ADAMTS5, CGRRF1, MYBPC2, NID2, COL2A1, STK26, HSPB7, TIMM22, CHIC2, HEBP2, CEBPG, MYOZ2, MYH2, SCAF4, LSR, SFN, CD55, TCF4, DKK1,
NXN, RABAC1, ASNS, AMDHD2, MYL2, TIMP3, CSRP3, ARMCX3, PFDN4, MUC5B, DLK1, FAP, TNNC1, KCNE4, KRT8, ATP8B1, CAPG, PAPSS2, GCNT3, LOXL1, POSTN, GNA11, LCN2, RBP4, MTCL1,
COX17, OSR2, MFAP5, VAMP8, SMAD7, ENC1, TNNI1, AGT, PTP4A3, PERP, PLEKHM1, SIX1, CRIP1, AGR2, ARHGAP29, TPM3, CTSZ, ACTA1, CDH11, LDOC1, PEG10, PVALB, PXDN, TRAPPC3, LRRC15,
COX7A1, QPCT, DCN, SLC38A1, COL10A1, SMPX, ELN, CLDN4, TPM4, MXRA7, SMURF2, SERPINF1, EMX2, ASS1, MYO6, PLAAT3, TNNT3, RUFY3, S100P, FST, HSPB8, RIT1, ACTC1, CAVIN1, MALL,
AKR1C3, F2RL1, RAB32, SWAP70, NUPR1, GLS, TESC, CKS2, KLHL41, AREG, SCGB1D2, TENT5A, ACOT9, SCGB2A1, STX3, NNMT, ASPN, NOTCH2NLA
